Organism: Homo sapiens
Source: CM4AI KOLF21J CRISPRi Gene Perturbation Atlas, Harmonizome

Up-regulated genes (301):
A2ML1 ABCC12 ACADS ACER1 ACKR2 ADAD2 ADAM20 ADAMDEC1 ADGRL1 ADRA2A AGPAT2 ALDH3B2 ALOX15B ALOXE3 AMBP ANGPTL7 ANKRD20A1 AOC3 AQP9 ARHGAP40 ARSI ART1 ASB4 ASPSCR1 AVPR1B
AXDND1 B3GNT9 BAAT BHLHA9 BHMT2 BOD1L2 BRDT BTG4 C10orf105 C15orf62 C20orf204 C2orf66 C6orf58 C7 C8G C9orf43 CACNA2D4 CAGE1 CATSPER1 CATSPERZ CCDC198 CCDC61 CCNI2 CD22 CD27
CD28 CDH17 CDH24 CELF6 CEP295NL CES3 CFAP157 CFP CLCNKA CLDN9 CLEC1A CLEC4G CLEC6A CNR2 COG7 COX6B2 CPSF4L CSF1R CSNK2B CYP26B1 CYP2E1 CYP3A43 CYP4F12 DECR1 DEFB131A
DHH DLK1 DNAI7 DNASE1L2 DND1 DQX1 DRC12 DRICH1 EBLN1 EDN3 EFCC1 EIF4A2 ELF4 ENTPD8 EPB41L2 EXOSC3 F2RL2 FABP3 FAM161B FAM209B FCMR FFAR4 FGD2 FHL1 FKBP5
FNDC11 FOLR3 FOXN4 FPR2 FRMPD1 FXYD1 GALNT9 GALR2 GAMT GATA5 GCC1 GGA2 GH1 GJB5 GLP2R GLUD2 GLYAT GNAT1 GOLGA8Q GOLGA8R GPR21 GRIA2 GRXCR2 GSTT4 H3-7
H4C12 HAMP HAO1 HLA-DPA1 HLA-G HMX1 HMX3 HPGDS HTR4 HYCC2 ICE2 IDO2 IHO1 INCENP IRF2BP2 ITPKA KATNIP KCNA1 KCNK4 KCNN4 KLHL30 KPNA2 KRT19 KRTAP5-2 LAMB3
LCT LOC107986837 LOC122526780 LPAR1 LRCOL1 LRRC24 LRRC61 LRRD1 LRTM3 LYPD5 MACROD2 MAGEB2 MARCOL MC1R MESP1 MKRN3 MRGPRE MRPL54 MT1A MUC20 MYLK4 NDRG1 NDST4 NECTIN4 NINJ2
NKG7 NOTO NR5A2 OAZ3 OGFOD3 OIP5 OPTN OR14A2 OR2A1 OR2H1 OR52H1 OR6J1 OSTN OTX1 OXER1 P2RX3 PAIP2B PCDHB11 PCDHGA12 PCDHGB2 PCK1 PDYN PENK PHF1 PHIP
PHLPP2 PIK3C2G PIK3CA PIP4P2 PLEK2 PLGLB2 PMM1 PPBP PPEF2 PRR18 PRR20G PSCA PTGS2 PTPN22 PTPRJ PXT1 PYGO1 RAD51 RAG1 RBMS2 RFPL3 RGCC RGS22 RGS8 RNF148
RPA4 RPAP2 RUNDC3A SCARA5 SCNN1G SELP SERTM1 SH3BP5 SHC4 SLC16A12 SLC28A2 SLC40A1 SLC6A12 SLITRK6 SMIM43 SMOC1 SNAI2 SOSTDC1 SPATA33 SPATA9 SPDYC SPDYE11 SPINK1 SPINK5 SPINT4
SPNS2 SPNS3 SPTB SST SSTR1 STAB1 STARD6 STYXL2 SYNM TACO1 TAPBPL TBPL2 TCF21 TCN1 TCTN1 TEX101 TEX13B TMEM102 TMEM212 TMEM236 TMEM275 TMEM86B TMOD4 TNFRSF17 TPPP
TPSD1 TREML1 TRIP11 TRPM2 TSNAXIP1 TSSK4 TUBA8 TUBB1 TYRO3 ULBP3 USP6 VAX2 VMO1 VSIR VXN WDR64 WFDC9 WIPF1 WNT8B WNT9B ZC2HC1B ZNF256 ZNF263 ZNF471 ZNF556
ZNF99

Silenced gene: C4orf46
